# BRD-K39746403_ERYTHROMYCIN ESTOLATE_HA1E_24.0_h_10.0_um

Organism: Homo sapiens
Source: Harmonizome dataset LINCS L1000 CMAP Signatures of Differentially Expressed Genes for Small Molecules
Set type: small molecule perturbation
Association: gene-small molecule associations by differential expression of gene following small molecule perturbation
Measurement: gene expression by L1000 assay

Increased expression (61):
CEACAM5 SQLE MPO TOX3 AAMDC KLK11 RNASE6 LDLR KRT6B ZBTB18 INSIG1 ERG28 PAK1 SCD COL10A1 DHCR7 HLA-DQA1 MS4A1 RPS4Y1 ALG8 CXCL14 SLC5A3 HSD17B7 HES1 HMOX1
H2BC8 MSMO1 EBP SC5D NARS2 IRS2 BTG2 ACAT2 FADS1 TP63 LSS SDC1 MTSS1 ACSL3 RNF167 CLCA2 TOB1 CCND2 KCNJ2 DNAJA3 1060P11.3 FDFT1 DHCR24 AKAP1 NSDHL
CYP51A1 NREP IDI1 CLNS1A HMGCS1 CEACAM6 ECM1 SPRR1A FADS2 ZNF91 MMP11

Decreased expression (18):
- BZW2 (basic leucine zipper and W2 domains 2)
- CCL5 (C-C motif chemokine ligand 5)
- CDKN2C (cyclin dependent kinase inhibitor 2C)
- COL9A3 (collagen type IX alpha 3 chain)
- EFEMP1 (EGF-like fibulin extracellular matrix protein 1)
- EGR2 (early growth response 2)
- HERC5 (HECT and RLD domain containing E3 ubiquitin protein ligase 5)
- KANK1 (KN motif and ankyrin repeat domains 1)
- MGP (matrix Gla protein)
- NEDD9 (neural precursor cell expressed, developmentally down-regulated 9)
- PDE8B (phosphodiesterase 8B)
- PGAM1 (phosphoglycerate mutase 1)
- PHLDA1 (pleckstrin homology like domain family A member 1)
- PLPP3 (phospholipid phosphatase 3)
- PODXL (podocalyxin like)
- RHOBTB3 (Rho related BTB domain containing 3)
- TFPI (tissue factor pathway inhibitor)
- TGM2 (transglutaminase 2)
